Gene set: WEE1_druginhibition_307_GSE38972
Species: Homo sapiens
Database: Harmonizome dataset GEO Signatures of Differentially Expressed Genes for Kinase Perturbations
Study: GSE38972
Link: http://www.ncbi.nlm.nih.gov/geo/query/acc.cgi?acc=GSE38972
Set type: kinase perturbation
Association: gene-kinase associations by differential expression of gene following perturbation of kinase
Measurement: gene expression by microarray

Increased expression (300):
CBX6, ADD3, ZBED11, TGFB1I1, ANXA4, MACF1, KHDRBS3, AP2B1, UBC, SOCS2, LETMD1, CEBPG, EIF3E, AP2A2, MEF2A, TLCD2, TEN1, HLA-F, HINT2, SLC25A6, FBXL20, UBXN7, TARBP1, TMSB10, CCNI,
RFFL, FAM53C, ANKRD11, RAD17, FADS3, IK, QARS, EIF2S3, RTN4, CRK, PGLS, VRK2, GNE, ZFP36, PEX5, CREBL2, EIF4G3, PHYKPL, PLRG1, BTG1, RPS25, CEBPD, ARHGEF9, RCAN1, NACA,
ZNF768, BBX, CRBN, ZNF398, MARS1, HERPUD1, RPLP0, ZZZ3, SPIDR, ARK2N, GPX1, RPL39, ZNF574, AMMECR1L, SNHG19, CDYL, PHYH, TMEM128, RBM38, YWHAQ, TNFAIP1, DPCD, TXNDC15, H2AJ, DNASE2,
MRPS14, ITPRIPL2, HSPA5, SLC7A9, ZNRF3, EPB41L4A-AS1, OPTN, THUMPD3-AS1, UIMC1, RPL30, SNRNP27, ACOT13, KLF3, SNRPB2, RPS29, PLD2, PITPNA, TNRC6B, RPL29, ACTN4, SERP1, SMC5, LANCL1, RBM42, P3H4,
HINFP, TMTC2, RBMS2, CCDC9B, RNF20, FJX1, RAB24, ABHD14B, SYF2, OXLD1, TRIM7, MRPL58, HERC1, TOM1L1, CSRP1, STXBP1, AKT3, AGGF1, MVP, PPP1CC, HRCT1, RNF169, UCKL1, FIBP, SMARCE1,
RPS5, POGLUT1, WWTR1, NFE2L1, CDKN2A, VESTAR, MATN1-AS1, CYP2B6, CELSR2, VPS13C, SLC6A2, PYCR1, TPT1, MPC1, LAMB1, MARCKS, IFT70B, DCP1B, MAP1LC3B, POLR3C, TIAM1, DPP8, ST6GALNAC2, KDM3B, PLEKHG1,
ROBO3, DEF8, GADD45B, SHFL, PABPC3, EPRS1, IFT43, DPH5, TMEM47, NIBAN1, KRI1, ZBED3, EIF6, RANBP9, CCDC25, RACK1, LAMP2, NXPE3, APEX1, PTTG1IP, LINC00667, BCKDHB, N4BP2L2, TEAD3, WARS1,
NOD1, RPL36, RICTOR, PDE4C, HAX1, WBP4, SLU7, SEPTIN8, MID1IP1, LOC101929406, WAC, HCFC1R1, C1orf216, HOXC6, EXOC8, C18ORF21, MAN2C1, LONP1, ROCK2, DIS3L, WASHC4, COTL1, RPL15, LOC100287590, CEP120,
NT5E, OGT, LOC100506258, ZMAT2, CNN3, CSNK2A2, PLK3, TSEN15, JDP2, MZT2A, CDC25B, LINC01410, IFT46, RPN2, NUPR1, TSPAN31, BAIAP2L1, MPND, SLC22A15, PFN2, CPSF4, MAOA, C15orf40, KHNYN, MALAT1,
PSMG2, SECISBP2L, FBXL4, BBS12, RPL37, ANXA2P2, CSNK1G2, FAM111A, PMM1, NDUFB5, PKD1P1, ANAPC16, NFYC-AS1, PLEKHA1, FAM76B, IFT38, ZFP30, STX16, LENG9, GALNT15, TCHH, ARFGAP3, RP9, MKRN1, UBA52,
CHTF8, FASTKD4, NCR3, RPL36AL, RNF5, NOA1, GOLGA2, EEF1D, VEGFA, MLIP, TST, TUBA1A, FAU, PPP2R5C, RNF44, TRIB3, LRRC37B, H1-10, DNMT3B, TMEM14C, SLFN5, LRP12, AGK, LINC00853, SPPL2B,
APH1B, RPL31, RHOT1, AKIRIN2, NRBP2, ABL1, ZNF197, DYNC2LI1, ENDOG, SCN1A, MAFG, ARF3, CEP70, ACTB, TNNT1, CD99, VWA8, PCM1, DRC4, CLIP3, LHFPL6, PDCD4, RSL1D1, MAN1B1, CNOT1

Decreased expression (300):
FBXO45 TMX1 MAP2K1 SVIP RAP2B ENO2 SGO2 VBP1 DLGAP5 NABP1 TMEM14A MTDH NUS1 GLMN BCAP31 GMCL1 HILPDA SMCO4 SPR SETX PSMD13 GBE1 NAA25 KPNB1 TCP1
MRPL27 PRADC1 HSD17B7 TM9SF2 HCCS PUF60 BRCC3 GINS1 CCNH POLE2 RPP14 SRM POP7 LAPTM4B RPA2 CYB561D2 ADI1 UPF2 BAZ1A TRIM27 PRELID1 DERL2 ISOC1 SYPL1 NDUFB3
EBAG9 HIBCH PNPLA8 TCF19 PARP2 ASNSD1 MRPS24 MMP16 LXN ZNF706 PGK1 TMEM14B VTA1 POLR1C SMG5 NDUFA8 HSBP1 AP2S1 TSLIG1 UAP1 DHFR2 MANF DYNC1LI1 EMC6 MPZL1
BLOC1S5 GET1 PSMD2 RABGGTA RINT1 BARD1 PSMA2 ADAMTS1 CXorf38 HAUS2 PANK3 POLR2C MSANTD3 ARL5A LARS2 TRAPPC3 MRM2 HAT1 ATP5PF KRT10 PPIL1 TMCO1 SLC25A20 CYCS RAD51C
SNRPE HOXA5 PGM1 CCDC47 MED8 TAB1 REXO4 UVRAG PSMA6 CCNYL1 PUSL1 PPP1R8 SLC18B1 SAP130 SCML1 ZWINT GLO1 FAM174C ARPC5L EMSY ALYREF ZNG1A BIRC5 MYCBP2 CLPP
OXSM YAE1 PSMD12 FTSJ3 CASP6 CD320 PHTF1 RRP36 GTF2E2 BCLAF1 FDX1 CRY1 PTOV1-AS1 EXOSC4 PRPS1 C2orf69 CPSF7 GNPDA2 CIB1 C8orf33 ID2 ARL6 TMEM170A PFDN2 COMMD9
ELOVL1 PPP6C TRMT5 FOXRED1 LYRM7 MSH2 ATG5 CEP15 AMD1 SZRD1 HSD17B10 TEX2 EIF2B1 RNASEK SYS1 MRPL49 CAMSAP2 IMPA1 GPN2 DFFA CALML3 SELENOT FBXO33 HMGN5 UTP3
DIS3 NAXE TMEM167A SPTY2D1 OIP5 MED21 DUSP11 MRPS28 MTX2 ZBTB9 PPP1CA RMDN3 LSM2 PPIP5K2 ARHGAP5 ZFYVE19 SCYL3 CYB5B PPME1 ALAS1 TRMT6 TRAPPC8 ZBTB43 NOL11 MEA1
SAR1B PTDSS1 RWDD4 TSNAX CDC26 NDC1 METTL8 MRPS35 RNF114 NUDT19 YIPF5 CERS6 PCIF1 DUS4L RAB23 HMGN1 MFAP3 LOC283683 FANCM ITGAE RAB5IF TMEM45A RILPL2 COPS8 RAB8A
PBDC1 CEP85 MPP1 PTRH2 TIPRL SREK1IP1 FARSA SLC25A14 PDK1 TMEM130 MSI2 HSPA4L DNAJC8 RRBP1 MYDGF CTSA ARIH2 MRPL33 YTHDC2 SLC25A32 BCL7C CISD1 PSMB5 SEPHS1 CCDC86
MMUT MMGT1 MED10 LMAN1 LCOR SKA2 LOC151484 UFC1 ACTR3 TRAF3 TXNDC17 ZNF254 PNMA8A CIRSR PNP TTC1 LSM10 PRPSAP2 ABHD18 PGM2 BCAS2 MYEF2 PRKAR2A TEX264 TMA7
PPAN PRPF40A CEP76 BIRC6 PPA1 ADIPOR1 ANAPC10 MKKS SLC61A1 E2F7 SLC20A2 PSMC6 ZMPSTE24 PEX3 LOC643711 MAD2L1BP CNOT6 TDP1 NAA10 MPHOSPH9 AIFM1 UBR7 PDZD8 NUDCD1 LSM11
